Gene list: CPC011 VCAP 24H-mifepristone-10.0
Species: Homo sapiens
Database: Enrichr library LINCS L1000 Chem Pert
Set type: genes differentially expressed after treatment with a drug or compound
Resource: https://clue.io/

Up-regulated or higher (27):
- ADH5 (alcohol dehydrogenase 5 (class III), chi polypeptide)
- GCAT (glycine C-acetyltransferase)
- NOTCH1 (notch receptor 1)
- ZNRF4 (zinc and ring finger 4)
- EFCAB11 (EF-hand calcium binding domain 11)
- EPAS1 (endothelial PAS domain protein 1)
- POLR1HASP (POLR1H antisense, pseudogene)
- APBB2 (amyloid beta precursor protein binding family B member 2)
- ATF7IP (activating transcription factor 7 interacting protein)
- AGPAT2 (1-acylglycerol-3-phosphate O-acyltransferase 2)
- DNMT3L (DNA methyltransferase 3 like)
- PROS1 (protein S)
- HNRNPA3 (heterogeneous nuclear ribonucleoprotein A3)
- ALG12 (ALG12 alpha-1,6-mannosyltransferase)
- ACTL7A (actin like 7A)
- FUBP1 (far upstream element binding protein 1)
- ZRSR2 (zinc finger CCCH-type, RNA binding motif and serine/arginine rich 2)
- ZNF839 (zinc finger protein 839)
- ZPBP (zona pellucida binding protein)
- C2 (complement C2)
- EIF5A (eukaryotic translation initiation factor 5A)
- ZP2 (zona pellucida glycoprotein 2)
- ARMH3 (armadillo like helical domain containing 3)
- CLEC7A (C-type lectin domain containing 7A)
- CTBP2 (C-terminal binding protein 2)
- ABCA5 (ATP binding cassette subfamily A member 5)
- BLCAP (BLCAP apoptosis inducing factor)

Down-regulated or lower (57):
- IL1R2 (interleukin 1 receptor type 2)
- CCT8L2 (chaperonin containing TCP1 subunit 8 like 2)
- GFI1B (growth factor independent 1B transcriptional repressor)
- DRAP1 (DR1 associated protein 1)
- ADM (adrenomedullin)
- OXCT1 (3-oxoacid CoA-transferase 1)
- ARMC8 (armadillo repeat containing 8)
- GM2A (ganglioside GM2 activator)
- CHML (CHM like Rab escort protein)
- ADCY1 (adenylate cyclase 1)
- ACTB (actin beta)
- CES3 (carboxylesterase 3)
- GK (glycerol kinase)
- TIMM17B (translocase of inner mitochondrial membrane 17B)
- FERMT2 (FERM domain containing kindlin 2)
- COL5A1 (collagen type V alpha 1 chain)
- PAK4 (p21 (RAC1) activated kinase 4)
- FUBP1 (far upstream element binding protein 1)
- ARMC9 (armadillo repeat containing 9)
- ARPP19 (cAMP regulated phosphoprotein 19)
- AMD1 (adenosylmethionine decarboxylase 1)
- STAT5B (signal transducer and activator of transcription 5B)
- HNRNPC (heterogeneous nuclear ribonucleoprotein C)
- DEGS1 (delta 4-desaturase, sphingolipid 1)
- GPATCH3 (G-patch domain containing 3)
- CCNC (cyclin C)
- C6orf62 (chromosome 6 open reading frame 62)
- CDKL5 (cyclin dependent kinase like 5)
- DDX17 (DEAD-box helicase 17)
- ARL1 (ARF like GTPase 1)
- TGFBR2 (transforming growth factor beta receptor 2)
- KIFBP (kinesin family binding protein)
- DIAPH1 (diaphanous related formin 1)
- AURKA (aurora kinase A)
- PSME2 (proteasome activator subunit 2)
- CDC16 (cell division cycle 16)
- ANKRD2 (ankyrin repeat domain 2)
- LAGE3 (L antigen family member 3)
- LSR (lipolysis stimulated lipoprotein receptor)
- H2BC5 (H2B clustered histone 5)
- MYL9 (myosin light chain 9)
- ABCF2 (ATP binding cassette subfamily F member 2)
- APAF1 (apoptotic peptidase activating factor 1)
- APPBP2 (amyloid beta precursor protein binding protein 2)
- ZC2HC1C (zinc finger C2HC-type containing 1C)
- CHIC2 (cysteine rich hydrophobic domain 2)
- DSN1 (DSN1 component of MIS12 kinetochore complex)
- DUSP3 (dual specificity phosphatase 3)
- FUT2 (fucosyltransferase 2 (H blood group))
- ASB1 (ankyrin repeat and SOCS box containing 1)
- GRK3 (G protein-coupled receptor kinase 3)
- NR4A2 (nuclear receptor subfamily 4 group A member 2)
- PLXNB2 (plexin B2)
- PLEKHH3 (pleckstrin homology, MyTH4 and FERM domain containing H3)
- CIAO3 (cytosolic iron-sulfur assembly component 3)
- BAD (BCL2 associated agonist of cell death)
- ADGRE3 (adhesion G protein-coupled receptor E3)
